Organism: Homo sapiens
Source: Enrichr library LINCS L1000 Chem Pert
Set type: genes differentially expressed after treatment with a drug or compound
Resource: https://clue.io/

Up-regulated or higher (73):
- C2orf68 (chromosome 2 open reading frame 68)
- ESR1 (estrogen receptor 1)
- GTF2H2B (general transcription factor IIH subunit 2B (pseudogene))
- AGO2 (argonaute RISC catalytic component 2)
- ATOSB (atos homolog B)
- BUB1 (BUB1 mitotic checkpoint serine/threonine kinase)
- RASGRF1 (Ras protein specific guanine nucleotide releasing factor 1)
- CCL18 (C-C motif chemokine ligand 18)
- EDA (ectodysplasin A)
- ADRA2A (adrenoceptor alpha 2A)
- GLP2R (glucagon like peptide 2 receptor)
- SHTN1 (shootin 1)
- BCL6 (BCL6 transcription repressor)
- C11orf71 (chromosome 11 open reading frame 71)
- EHD2 (EH domain containing 2)
- ADCY9 (adenylate cyclase 9)
- ATP7A (ATPase copper transporting alpha)
- CEP290 (centrosomal protein 290)
- ASGR2 (asialoglycoprotein receptor 2)
- GLO1 (glyoxalase I)
- ARID5B (AT-rich interaction domain 5B)
- CYTH1 (cytohesin 1)
- CASP5 (caspase 5)
- DDX6 (DEAD-box helicase 6)
- LGI1 (leucine rich glioma inactivated 1)
- PPT1 (palmitoyl-protein thioesterase 1)
- FBXL12 (F-box and leucine rich repeat protein 12)
- KHSRP (KH-type splicing regulatory protein)
- CD44 (CD44 molecule (IN blood group))
- NCK1 (NCK adaptor protein 1)
- TSPAN4 (tetraspanin 4)
- AAMDC (adipogenesis associated Mth938 domain containing)
- PPIG (peptidylprolyl isomerase G)
- CLSTN3 (calsyntenin 3)
- CLOCK (clock circadian regulator)
- NRF1 (nuclear respiratory factor 1)
- SNAP25 (synaptosome associated protein 25)
- COQ8A (coenzyme Q8A)
- CERS4 (ceramide synthase 4)
- WIPF2 (WAS/WASL interacting protein family member 2)
- ZNF10 (zinc finger protein 10)
- OPA1 (OPA1 mitochondrial dynamin like GTPase)
- CAMK2A (calcium/calmodulin dependent protein kinase II alpha)
- PHKB (phosphorylase kinase regulatory subunit beta)
- IL16 (interleukin 16)
- C14orf93 (chromosome 14 open reading frame 93)
- SMNDC1 (survival motor neuron domain containing 1)
- URI1 (URI1 prefoldin like chaperone)
- TIPARP (TCDD inducible poly(ADP-ribose) polymerase)
- CRTC1 (CREB regulated transcription coactivator 1)
- RAP1GAP (RAP1 GTPase activating protein)
- CYP1A2 (cytochrome P450 family 1 subfamily A member 2)
- LAP3 (leucine aminopeptidase 3)
- ADRA1A (adrenoceptor alpha 1A)
- TRIM13 (tripartite motif containing 13)
- HTR3A (5-hydroxytryptamine receptor 3A)
- DNAJA2 (DnaJ heat shock protein family (Hsp40) member A2)
- BTBD2 (BTB domain containing 2)
- CACNG5 (calcium voltage-gated channel auxiliary subunit gamma 5)
- GFI1 (growth factor independent 1 transcriptional repressor)
- RNH1 (ribonuclease/angiogenin inhibitor 1)
- ARFIP1 (ARF interacting protein 1)
- EPS15 (epidermal growth factor receptor pathway substrate 15)
- NPM1 (nucleophosmin 1)
- BTF3P11 (basic transcription factor 3 pseudogene 11)
- ADH5 (alcohol dehydrogenase 5 (class III), chi polypeptide)
- CTAG2 (cancer/testis antigen 2)
- GM2A (ganglioside GM2 activator)
- NPM3 (nucleophosmin/nucleoplasmin 3)
- PRDX1 (peroxiredoxin 1)
- IL1R1 (interleukin 1 receptor type 1)
- PRCP (prolylcarboxypeptidase)
- ELAVL4 (ELAV like RNA binding protein 4)

Down-regulated or lower (104):
- PGAM1 (phosphoglycerate mutase 1)
- PROS1 (protein S)
- MVB12B (multivesicular body subunit 12B)
- H2BC5 (H2B clustered histone 5)
- ARHGDIB (Rho GDP dissociation inhibitor beta)
- ABCA5 (ATP binding cassette subfamily A member 5)
- ST6GALNAC2 (ST6 N-acetylgalactosaminide alpha-2,6-sialyltransferase 2)
- COL16A1 (collagen type XVI alpha 1 chain)
- HLTF (helicase like transcription factor)
- SNHG20 (small nucleolar RNA host gene 20)
- HROB (homologous recombination factor with OB-fold)
- CD36 (CD36 molecule (CD36 blood group))
- ABHD5 (abhydrolase domain containing 5, lysophosphatidic acid acyltransferase)
- CRB1 (crumbs cell polarity complex component 1)
- ACOT13 (acyl-CoA thioesterase 13)
- CREB1 (cAMP responsive element binding protein 1)
- CADM4 (cell adhesion molecule 4)
- LSM14A (LSM14A mRNA processing body assembly factor)
- CARMIL1 (capping protein regulator and myosin 1 linker 1)
- BCLAF1 (BCL2 associated transcription factor 1)
- ANKRD27 (ankyrin repeat domain 27)
- CD47 (CD47 molecule)
- COL10A1 (collagen type X alpha 1 chain)
- TRAPPC6A (trafficking protein particle complex subunit 6A)
- GPRASP3 (G protein-coupled receptor associated sorting protein family member 3)
- FOLH1 (folate hydrolase 1)
- CEP104 (centrosomal protein 104)
- FRAT2 (FRAT regulator of Wnt signaling pathway 2)
- TFAP2A (transcription factor AP-2 alpha)
- NTRK2 (neurotrophic receptor tyrosine kinase 2)
- OXCT1 (3-oxoacid CoA-transferase 1)
- PIK3R3 (phosphoinositide-3-kinase regulatory subunit 3)
- CREM (cAMP responsive element modulator)
- APOA1 (apolipoprotein A1)
- ARMC8 (armadillo repeat containing 8)
- PUF60 (poly(U) binding splicing factor 60)
- TCERG1 (transcription elongation regulator 1)
- ANKRA2 (ankyrin repeat family A member 2)
- PXN (paxillin)
- PRPF18 (pre-mRNA processing factor 18)
- ARHGEF6 (Rac/Cdc42 guanine nucleotide exchange factor 6)
- BNC2 (basonuclin zinc finger protein 2)
- ATP5F1D (ATP synthase F1 subunit delta)
- ARHGAP25 (Rho GTPase activating protein 25)
- PRUNE1 (prune exopolyphosphatase 1)
- ACTN2 (actinin alpha 2)
- ELMO1 (engulfment and cell motility 1)
- HNRNPC (heterogeneous nuclear ribonucleoprotein C)
- GPR161 (G protein-coupled receptor 161)
- KCNK5 (potassium two pore domain channel subfamily K member 5)
- AASS (aminoadipate-semialdehyde synthase)
- ERLIN1 (ER lipid raft associated 1)
- ARHGEF40 (Rho guanine nucleotide exchange factor 40)
- RPN1 (ribophorin I)
- EFCAB11 (EF-hand calcium binding domain 11)
- PIGB (phosphatidylinositol glycan anchor biosynthesis class B)
- ANKRD2 (ankyrin repeat domain 2)
- TFDP1 (transcription factor Dp-1)
- CCND2 (cyclin D2)
- SLC37A4 (solute carrier family 37 member 4)
- NUP214 (nucleoporin 214)
- APPBP2 (amyloid beta precursor protein binding protein 2)
- ULK2 (unc-51 like autophagy activating kinase 2)
- DKC1 (dyskerin pseudouridine synthase 1)
- COL5A1 (collagen type V alpha 1 chain)
- ARHGAP35 (Rho GTPase activating protein 35)
- LINC00574 (long independently transcribed non-coding RNA 574)
- OXA1L (OXA1L mitochondrial inner membrane insertase)
- CPNE6 (copine 6)
- CDKL5 (cyclin dependent kinase like 5)
- GPATCH3 (G-patch domain containing 3)
- ADAM23 (ADAM metallopeptidase domain 23)
- FUBP1 (far upstream element binding protein 1)
- BCKDHB (branched chain keto acid dehydrogenase E1 subunit beta)
- LLPH (LLP homolog, long-term synaptic facilitation factor)
- MTA1 (metastasis associated 1)
- MRPL24 (mitochondrial ribosomal protein L24)
- DNAJC1 (DnaJ heat shock protein family (Hsp40) member C1)
- CHRNA4 (cholinergic receptor nicotinic alpha 4 subunit)
- EIF2B3 (eukaryotic translation initiation factor 2B subunit gamma)
- NFATC4 (nuclear factor of activated T cells 4)
- EGFR (epidermal growth factor receptor)
- ASB1 (ankyrin repeat and SOCS box containing 1)
- PSME2 (proteasome activator subunit 2)
- PPP1R14B (protein phosphatase 1 regulatory inhibitor subunit 14B)
- SH3BP5 (SH3 domain binding protein 5)
- CIAO3 (cytosolic iron-sulfur assembly component 3)
- CD84 (CD84 molecule)
- SATB1 (SATB homeobox 1)
- H2BC8 (H2B clustered histone 8)
- HUS1 (HUS1 checkpoint clamp component)
- LHX1 (LIM homeobox 1)
- NOSIP (nitric oxide synthase interacting protein)
- DUSP3 (dual specificity phosphatase 3)
- AGPAT4 (1-acylglycerol-3-phosphate O-acyltransferase 4)
- COL11A1 (collagen type XI alpha 1 chain)
- ATN1 (atrophin 1)
- MYO1F (myosin IF)
- HACL2 (2-hydroxyacyl-CoA lyase 2)
- DNASE1L1 (deoxyribonuclease 1 like 1)
- APAF1 (apoptotic peptidase activating factor 1)
- AICDA (activation induced cytidine deaminase)
- H2AC8 (H2A clustered histone 8)
- BCAR3 (BCAR3 adaptor protein, NSP family member)

Set: CPC001 HCC515 24H-fluticasone propionate-10.0
